# Cell-essential genes in NCI-H1915

Organism: Homo sapiens
Source: BioGRID ORCS
Library: Human CRISPR Library v.1.1 (CRISPRn, knockout, Cas9)
Format: Pool, negative selection
Genes scored: 17995
Analysis: BAGEL
Hit criterion: Score.1 (Bayes Factor) > 0.0
Study: Behan FM (2019), PMID 30971826

Genes with a Scaled Bayesian Factor (BF) greater than 0 were identified as fitness genes (hits) for this cell line in this CRISPR screen. The modified BAGEL analysis computed gene-level BFs by the sgRNAs by averaging them instead of summing them. A 5% FDR threshold was used.

Hits (1179):
YBX1 UBL5 THOC2 TBC1D3F SS18L2 SRSF3 SRP54 SNRPG SNRPF SNRPE SNRPD3 SNRPA1 SF3B5 RPS7 RPS3 RPS28 RPS20 RPS19 RPS15 RPS14 RPL8 RPL34 RPL23 RPL18A RPL15
RPA3 RGPD6 RAN PUF60 PSMD3 PSMD11 PSMA6 PRPF38A PPIL2 POLR2K POLR2A PLK1 PHF5A PGAM4 ORC6 NUTF2 NPIPA5 SNU13 NCBP1 MFAP1 LCE1E KIF11 HSPE1 HMGCS1 H2BC7
GSPT1 FAM86B1 EIF4A3 EFTUD2 ECD CSE1L CDC27 CDC16 BCL2L2-PABPN1 SMU1 SF3B3 DHDDS POLR2G PRPF31 RPL3 MAD2L1 TUBB NARS1 EIF3D CDC20 SRSF2 FNTB SF1 CRNKL1 CKAP5
EEF2 RPS8 CTDP1 COPB1 ATP6V1A ERH EIF3B PPWD1 VCP RPL13 HSPA9 CDT1 CDK9 LSM7 PSMA7 SNRPD1 EIF1AX COPB2 RRM1 PSMD6 HAUS1 ARF4 FNTA SUPT6H POLR2B
SF3A3 SF3B6 RPS23 PAFAH1B1 SNW1 PSMA2 DYNC1I2 ATP2A2 PSMA1 NEDD1 SNRNP200 PRPF4 PSMA3 PSMB6 NAA50 UBIAD1 RPL21 CHMP2A RPL19 RPS15A HAUS3 PSMC4 RPS4X PCNA TPX2
RPL37A PRPF19 RANGAP1 PRELID3B DTL INTS9 RPS11 GINS1 MED28 XAB2 PSMD12 PSMD2 RRN3 LSM5 CDC5L WEE1 RPS12 NSF ABCE1 HAUS4 DYNLRB1 POLR2C ANKLE2 SEC61A1 LSM2
IGBP1 YKT6 RUVBL2 CDC7 HNRNPK TUBG1 WDR70 DHX8 ATP6V0C ANAPC1 SRSF7 RPS21 TOP2A CDC23 SRSF1 PSMB2 RPSA RPL31 RPS5 TUBGCP4 RPL32 RTF2 ALDOA RPL17 AARS1
LSM3 POLR2F CCT8 ANAPC10 RPL7 SPC25 POLR3A USP37 NRDE2 SPC24 VPS28 CCND1 PRELID1 SUPT5H POLR1F TRAPPC8 UBA52 DBR1 U2AF2 POLR2E IK UBE2I NCBP2 BCL2L1 CDC6
TUBGCP6 UBTF PSMC3 ISCU GTF2E2 ESPL1 EIF3A HMGCR RPLP1 EIF4E RPL11 XRCC6 RPL10A SART3 RPL30 ITGB5 RSL24D1 MED30 POLD1 RPL5 PSMB5 TUBGCP3 MED14 EEF1A1 EIF2B4
SMC4 VCY WDR33 SRP19 GOSR2 RPL23A SEM1 CENPM PRAMEF6 CDK4 CHEK1 PSMC2 MED22 NAPG PSMC1 ZBTB35 SHOC2 RPL36 GGPS1 RBMX PHB1 TICRR RPS27A CNOT3 QARS1
MYC CENPK RHOQ POLA2 PSMB4 GTPBP4 HAUS5 LCE1A MTBP AAMP GGTLC2 PSMB3 CDK1 CDC45 PLGLB2 NUP133 LUC7L3 UPF1 POLR2H RCC1 ESS2 EIF2S3 MED6 TANGO6 SLC7A6OS
NAPA ATP6V0D1 INTS11 MED11 DHX15 RAD51 CLP1 ALG2 NKX2-1 NUP155 MAK16 MAD2L2 LSM4 AURKB PPP1R10 USP39 RPL7A EIF2B2 GPN1 POLR3F ICE1 ALG1L1P PHAX CCNK PRPF8
PSMB1 DONSON UBR4 RPS16 RPS6 SEC13 IMP3 PLK4 TCP1 AQR HAUS7 NOL6 CCT6A NKAP RPA2 ACTR10 SCFD1 PRC1 SF3B4 ZNF335 NIFK ANAPC4 GINS4 EIF3CL ATP6V1B2
SRSF11 DHX37 EIF3F DAD1 HSPD1 SLU7 THOC3 DDX56 NUS1 GRPEL1 SDE2 COPS2 TUBGCP2 KIF23 PLRG1 CIAO3 RPL27A DDX3X ANAPC2 CENPC TSR2 PSMB7 GPN2 UFD1 SNRPD2
TUT1 TOPBP1 SFPQ RPL12 SEC61G TARS1 BRF2 NUP88 KARS1 PABPN1 TRAPPC3 MCM7 GOLGA6A AATF HNRNPL STX18 NOP14 SLC7A1 RHEB RRM2 COPA TXNL4A RPA1 PSMC6 MAT2A
BUD31 PHB2 TSG101 RPL18 USPL1 KIN IPO11 CDC123 TUBA1C HCFC1 SNRNP27 RPL6 PPIL4 EIF4A1 YARS1 CCT7 DUT RBX1 CCNA2 KANSL2 MVK DHX16 RPL35 HNRNPU SMNDC1
RBM17 SF3A1 WDR82 RPS9 RPL27 DDOST RUVBL1 NEDD8 HAUS6 PPIL1 COPS5 CDK11A POLR3B PSMD14 PSMD4 MED27 NUP160 WDR43 COPG1 NUDT21 PDCD7 EIF3I YJU2 PMPCB TONSL
DDX47 POLR2I POLR2D RPL14 SF3A2 USP17L5 PSMD13 MED4 SNRNP70 RPS24 LTV1 THAP1 GTF2B DHFR DYNC1H1 U2AF1 BUD23 RPS18 SACM1L CFLAR RBM25 SPDL1 GPKOW COPZ1 MZT1
ISY1 TNPO3 HTATSF1 ATP6V1G1 BIRC5 H2AC14 DHX38 EIF2S2 DEXI CCT2 HAUS8 PSMD7 VARS1 ILF3 ZNF207 EXOSC9 PCBP1 SGO1 SIN3A RNF20 H2BC15 NSL1 729574 H2BC3 NXF2
SYMPK SNAPC3 DDX23 RACK1 CUL3 CLSPN RPL4 PAM16 SMC1A POLA1 H2BC9 SNRNP40 POTEJ GBF1 ITGAV CENPW COPS6 ZNF830 POLR2L SSU72 RFC4 RPL38 RNF113A RASA4 SRBD1
IFITM3 UBA1 EIF2B5 TMEM183A EIF3E DDX39B DDX41 RBBP6 RIOK2 ERCC3 GINS2 RPAP1 H2AC17 EIF2B3 CCT3 CHMP6 TUBGCP5 RCL1 ATP6V1D COPS8 NOP58 SMG5 INTS4 FCF1 ARL2
RABL2A RAF1 LYRM4 DDX10 DDX20 CHERP GTF2E1 NUF2 DNM2 ATP6V1E1 DDB1 PRPF40A RBBP8 MCM3AP PRPF6 MED31 RABGGTA ALG11 RPS2 U2SURP PTK2 MEPCE SNUPN CHMP7 SENP6
BNIP1 NUP214 SUGP1 HAUS2 CFAP298 EIF3C HMGA1 LCE1F TAF1 SNRPB SDHC RNF103-CHMP3 POMP SCGB1C1 H2BC4 SMARCE1 RNF168 PSMD1 FAM50A TIMELESS H3C14 TUBA1B MCM2 SUPT16H PMF1-BGLAP
BRF1 CENPN SLBP SRRT RRP9 ATP6V1H LLPH RAE1 NAT10 HRAS ETF1 PRPF38B SAP18 DDX46 CACTIN PRIM1 LARS1 RPL13A CCT5 ZNF407 RPL35A BET1 RBMXL1 EIF2S1 EXOSC7
DHFR2 MPHOSPH10 TPR PNO1 XRCC5 MED29 POLE SNRNP25 KRTAP5-6 TOP1 AKIRIN2 ARIH1 ZC3H18 TIMM13 RAD21 MDN1 EPRS1 EXOSC6 LIMS3 NCAPG RAMAC KRTAP9-4 FAM32A ANAPC5 KPNB1
BUB3 CDC26 PSMA4 PRP4K EEF1B2 RTF1 DSCR4 WBP1 PRPF3 NUMA1 EDC4 KRTAP5-10 NOP56 DDX18 ADSS2 RPL36A LIG1 COX20 RNGTT ABCB7 RFC5 SAP30BP INTS2 DNAJC19 UBB
ZNG1A RFC2 WDR1 TRAPPC2 KAT8 BAK1 SON RACGAP1 GTF2F2 TRIM49D1 PCF11 PRAMEF5 EXOSC3 BRIX1 AKR1B15 SF3B2 SRRM1 YTHDC1 TERF1 ATP6V1F EXOSC2 SYF2 NAA38 MIS12 POLR3E
NSA2 KRTAP5-1 PPP1R2 SLC25A38 H3-4 HEATR1 THOC5 ATP6V1C1 KCMF1 TRAPPC11 PAF1 XCL1 AJM1 CDC37 RPS13 VIRMA PKMYT1 MED21 MMS22L ORC1 RBM22 DDX24 SDAD1 SLC39A7 VPS35
HINFP AURKA PISD SF3B1 ECT2 TTC27 PREB FBXO5 UTP6 AHCTF1 CCT4 USP5 DUXA BRD4 RPL22 NUP205 PNN RAB18 ABCF1 MARS1 RFC1 PTMS NCAPH2 BUD13 WARS1
COPS4 PSMA5 NOL10 TRMT112 RPF2 BCAS2 PWP2 PRPF18 GARS1 LAS1L DSN1 FIP1L1 NUP107 CTCF TFRC NLE1 FBLIM1 UBQLN4 TARDBP ELOB CDS2 GMNN NFYC LIMS4 SSRP1
PDRG1 TAF12 DBF4 RSL1D1 PIGY RPL7L1 CHAF1B TMA7 PFDN2 PPP1R8 SMG6 APIP TAF6 NUP93 CDK7 RBBP4 POLR1B PGD GNL2 TRNT1 NFS1 CHMP3 TRRAP MAX TSLIG1
FAM25A RBM8A SARS1 USP10 EGR2 GEMIN5 RBM42 CPSF3 H3C13 NUDC GLE1 PPIAL4G POLD3 RBM14 ATP5MG UTP15 VPS25 CWC22 GGTLC1 MCM5 MCRS1 CENPI DEFB128 DDX54 EIF5
CDC73 DDX6 MED20 GNL3 MAPK1 ATP6AP2 MED26 UBE2S RPL26L1 PCBP2 RPLP0 DNAJC17 TIPIN RBM18 RFC3 TMA16 SSX1 UBE2V1 RNPS1 PCYT1A VPS18 ACTR2 RBMX2 ARCN1 LSM11
WBP11 OLA1 RPN2 MTREX SUDS3 ATP6V0B CRIPTO RPS10 NPAT ZNF492 NFYA SPRR2G CDK12 DCTN6 ABT1 LSM6 TLK2 TFIP11 INTS3 SSX2 NUP153 CARS1 DYNLL1 DNAJC8 ZMAT2
GTF2A2 ZNF285 ALYREF NUP62 WDR12 CWC25 NRF1 SKA1 DEFB103B BYSL PRMT1 NUTM2F KRTAP19-6 KNL1 SNAPC1 SSX4 RPP38 UBE2D3 NUP54 HSPA5 POLR1C WTAP GABARAP FKBP1A WDR25
PMPCA URI1 KRT86 TRAPPC1 NOL7 NUDT4 CSNK2B IGLON5 FECH KRTAP4-11 CNOT7 HNRNPM NOP16 SYT15 GPN3 CNTN1 ACTG1 WDR5 PGGT1B CMC1 ST6GALNAC5 TGS1 UBA6 BDP1 MCM10
RABGGTB H2BC11 INTS1 DROSHA CST4 SVBP YWHAZ CDC40 NBAS SNRPB2 POLE2 XAGE3 ATP5MC2 GTF2A1 KANSL1 NMD3 KCNIP3 CPSF2 MRPS21 TRAPPC5 AK6 IFNA1 GMPPB DEFB4A RAP1B
SMC2 GEMIN7 WDR55 UQCRFS1 BMPR1A ARPP19 KRTAP5-11 HNRNPH1 LDHA SNAPC2 BCLAF1 ST3GAL1 ACIN1 PPP4R2 ELOC E2F3 INTS8 POLD2 CCNB1 ZPR1 FDX2 ZC3H13 H2BC13 SKA3 MED12
AK2 H2BC6 NDC80 CNOT9 TTK COPE LGALS9C EWSR1 CENPE TAF7 CNOT1 LETM1 NCAPG2 RAD51C NFE2L3 CLEC18B ZNG1C LCE2A KRTAP4-8 PGK1 NCAPH LCE2D H2BC12 CCNH KRTAP5-5
GEMIN8 SMC3 NVL ANAPC11 ANKRD34B ARHGEF7 CCDC86 UTP14A MED17 EIF6 GABPA MCM4 SPCS2 TMEM258 NDUFB3 LIN28A BUB1B JUN PSMD8 WDR36 SOD1 NIPBL H2BC8 PPP1R14B ZNF730
PIGC SMG7 SNRNP35 SSB KAT5 CTNNBL1 CEP192 MAU2 SMS BRWD1 GTF3C2 CCDC174 CHAF1A EBNA1BP2 EIF4G2 KRTAP21-1 HEPN1 CLTC NGDN KCTD9 CEP55 STRAP WWTR1 NFYB PPP1CA
THOC7 H2AC12 NCAPD3 EIF3H SKA2 HSP90AB1 NUCLEOLIN PKM C1QL2 ZMAT5 METTL14 PRAMEF11 TPI1 FARSB ZNF236 RGS13 RNF8 AK4 ZC3H8 MOB4 CCDC12 EIF4G1 TAF10 BRCA1 RALBP1
NUP85 ACLY UTP25 TEKT4 EXTL3 INTS7 TOMM40 NAA10 WNT6 ASPM SSX5 TPT1 SFN DIMT1 NUP58 KRR1 SLC25A5 POU5F1 KCNJ12 ARID3B SIGLEC8 KRTAP12-4 FCGR1BP HDAC3 HOXD13
MYL12A FSAF1 CXADR MRPS10 MED7 CCAR1 RPF1 ACTR3B CRYGD NSRP1 YWHAE DDX52 MEIS3 RMP64 COX6A1 KRTAP10-9 PHF10 PRIMA1 SFSWAP LRRC39 DDX11 MYH9 LENG1 SUGT1 DRD5
OSTC ARPC3 POTEF SEC14L4 SNAPIN GAL3ST1 HYPK UTP11 DPCD BUB1 SPRR1B STIL ANLN HOXD12 TIMM44 MMGT1 HMGB3 CERS2 THOC1 PGAM1 ZCCHC9 ARGLU1 RAC1 RPL37 BANP
GEMIN6 CDC42 SHLD1 RAB1B FIBCD1 H2AC16 CLASRP TBCC HMGN4 TMEM14B IPPK BTF3 NUFIP1 SNRPC SRCIN1 MED18 OSBP BPTF FAM91A1 SPOUT1 AVPR1A COG3 RBM10 CHRM4 HMGB1
CTPS1 PRKACG ANKRD36 CNOT2 DDX49 BRPF1 ADH5 CASC3 AFG3L2 PPIE HARS1 PFDN1 PARL PCID2 GCSH NRBF2 PES1 TRPM7 SNRNP48 POLR1A ARHGEF35 SSBP3 HNRNPC PHC1 TUBG2
LSM14A LSG1 BMF RPLP2

Cells: NCI-H1915 (Non-Small Cell Lung Cancer Cell Line)
Setup: Timecourse, 14 Days
Phenotype: cell proliferation
